Organism: Homo sapiens
Source: Harmonizome dataset Tahoe Therapeutics Tahoe 100M Perturbation Atlas
Set type: drug perturbation
Association: gene-drug perturbation associations by differential expression of gene following drug perturbation
Measurement: gene expression by RNA-seq

Increased expression (100):
AKAP12 MT2A RPS3 HSP90AA1 RPS12 HSP90AB1 GARS1 NPM1 RPL23 RPL12 SFTPA2 HSPD1 B2M RPL37A RPLP1 EIF1 RPLP0 PCBP2 RPS17 YBX1 NAP1L1 RPS19 APLP2 ZFP36 RPL11
RACK1 NFE2L2 RPL36 KLF6 RPS6 KTN1 ENO1 RPLP2 PRRC2C SAMD4B TXNRD1 PLOD2 MATR3 CSNK1A1 EEF2 CENPF ASPH WWTR1 SERINC1 MFGE8 SERBP1 EIF3A RPL7 NAMPT RPL26
HNRNPU ARRDC3 MYH9 TOP2A ANKRD11 RPS4X PTP4A2 LUC7L3 EIF5B RPL37 RPL17-C18orf32 IPO7 SMAD3 RPS27 NFE2L1 VEGFA UQCRB RPS2 RPL18 IFITM3 HLA-A FTL DNAJC5 GPRC5A EEF1G
RPL30 RPL9 EIF4G2 MBNL1 EPRS1 FXR1 ZNF146 RPS14 ZNF292 SSB TBC1D8 LDHA CBX3 SLK EIF2S2 SLC25A3 SRSF11 HNRNPC RPL21 GCNT2 RPL31 AFDN PRPF40A FOSL1 ITGB1

Decreased expression (100):
PTMA, GAPDH, VIM, AHNAK, SERPINE1, TM4SF1, HSP90B1, TRIO, HSPA5, KCNMA1, ACTG1, MACF1, TMEM123, CTSD, FBL, SLC35F3, DST, HSPG2, ATG7, CD44, TANC2, SDK1, THSD4, HMGA2, AFAP1,
FMNL2, UBC, MYO10, SPAG9, NAV2, ACTN4, H1-0, RERE, EEPD1, CCND1, ZMYND8, PTK2, MAP4, HIVEP3, KRT8, RNF220, GNB1, RAB7A, EXT1, WASF2, CANX, AP2B1, TPM1, LPP, CD109,
JPT2, NF1, ICAM1, ACTR2, RIGI, WDR45B, SBF2, S100A6, KCNQ5, FUS, ATP5F1B, EHBP1, FBXO17, HNRNPK, ARHGAP32, TNS3, UPP1, NHSL1, PRSS23, VDAC1, FBXO27, NPAS2, TCF12, TAOK1, KRT18,
BMAL2, SEPTIN9, COL18A1, FRMD5, CHCHD2, TPM2, PTPN14, FNIP1, SEMA3C, PTPRK, LRCH3, HSPB1, MYOF, PFN1, RBM3, RAP1B, TRMT112, CBL, UBAP2, LMNA, CALR, ANXA2, NSD2, RTN4, ASAP2

Gene set: 18β-Glycyrrhetinic acid_PANC-1
18β-Glycyrrhetinic acid perturbation in PANC-1 cell line (Tahoe Therapeutics)
